Gene set: Dabrafenib_NCI-H2122
Species: Homo sapiens
Database: Harmonizome dataset Tahoe Therapeutics Tahoe 100M Perturbation Atlas
Description: Dabrafenib perturbation in NCI-H2122 cell line (Tahoe Therapeutics)
Set type: drug perturbation
Association: gene-drug perturbation associations by differential expression of gene following drug perturbation
Measurement: gene expression by RNA-seq

Increased expression (100):
SEMA3C, ATP2C2, LMO7, BACE2, CEMIP, PDE4D, AKAP12, GRB10, SLC7A2, MYO1E, KYNU, PTPN12, SMOC1, EFNA5, EZR, PITPNC1, SAMD4A, CD55, LAMC2, IGF1R, ESYT2, LAMB3, MCL1, DOCK4, AGAP1,
ERC2, VIM, MACF1, LIMCH1, CDH13, GBE1, GAPDH, CUX1, SLC24A3, ABHD17C, CMIP, CRIM1, ITGA2, ATOSA, AKAP13, KRT17, NCOR2, ITPRID2, NAMPT, MGAT5, ZSWIM6, HSP90AB1, TPT1, ATXN1, SLC5A3,
PABPC1, RCOR1, TMCC3, STC1, DSPP, NR3C1, IGFBP3, SMAD3, ERRFI1, PPP2R2C, DSCAM, MAML3, FTH1, PARD3, TANC2, TUFT1, ANXA2, LSAMP, PLAUR, PTMA, PTPRM, MYO6, CAPN2, BIRC6, RPLP1,
STAU1, SEMA4B, FN1, ARHGAP21, BZW1, ERBIN, CUL3, SYNE2, PSD3, RPL23, RREB1, ARIH1, GULP1, FBXO11, MYH9, HERC4, SVIL, TPR, RABGEF1, SOS1, GPRC5A, N4BP2L2, ASCC3, SERPINE2, CTNNA1

Decreased expression (100):
FNDC3A, NAV2, MAGI2, RBM39, GOLGA4, ANKRD17, B4GALT5, ZC3HAV1, ZFAND3, FHIP1A, MYOF, LMAN1, RTN4, MAN1A1, NBEA, TNFRSF10B, RSAD2, CFDP1, HSP90B1, GOSR1, SERPINE1, AKAP9, CDC27, CSDE1, NCOA3,
RAB1A, CBFA2T2, IFIT2, BTBD9, AVL9, STK24, TMEM263, SAMD9, B2M, CDC73, LDHA, ANKRD12, LRRFIP2, RASA2, LCORL, TRA2A, EML4, CCL5, OGA, MACC1, EWSR1, CTNNB1, MTSS1, DNAJC1, MORF4L1,
PTGES2, PPP1R2, KIAA1217, ZMYM2, SPATS2L, SREK1, CDK12, RBM25, FOXJ3, NPEPPS, AFF1, SMURF2, NR1D2, SNTB1, UBN2, XPO1, MARCHF6, SUCO, MTUS1, LNPEP, WARS1, ITPR2, SEC24D, JMJD1C, HSPH1,
TNIP1, MALT1, TOP2B, H1-0, PSME4, TOR1AIP2, BMPR2, ATXN2, CENPF, NKTR, HEBP2, ATP13A3, CNOT4, GDI2, GOLPH3L, PRSS23, RAB7A, RUFY1, WDR45B, ARF4, SPAG9, NUP58, HMBOX1, IFIH1, PPFIBP1
